Organism: Homo sapiens
Source: Harmonizome dataset LINCS L1000 CMAP Chemical Perturbation Consensus Signatures
Set type: small molecule perturbation
Association: gene-small molecule associations by differential expression of gene following small molecule perturbation
Measurement: gene expression by L1000 assay

Increased expression (221):
SLC35A2 AP3B2 PRDX1 COQ8A CCL2 BCAP31 WBP1L ENTREP1 MBD1 PDHA1 UCP2 HIVEP2 THTPA ZDHHC11 CIB1 OGA UBE2V1 IL2RG DHRS2 SOD1 CCNT1 IGBP1 MAP4 AMFR PEBP1
MT1F UQCRH CLN8 ACSL3 SFXN3 AIFM1 TRAK1 AHSA1 RAP1GAP GARRE1 GLA F13A1 ALDH18A1 PQBP1 H2AJ CSNK2A1 TESK2 USP9X ACAA1 NAAA SLC46A3 TRANK1 TMEM164 RASA4 MAN2B2
POU6F1 THOC2 DCP1A APLP2 CDS2 INSR BAMBI ATP6V0E2 KATNB1 ATP6V1H SPATA2L TMBIM1 MTUS1 MT1HL1 HLA-DQB2 SCAF4 SULT1A2 PDXDC1 ATP6V0B ALOX5 PPP4R4 PRR13 SLC16A10 PLEKHB2 STIP1
RAD9A PPARD IL17RB PDGFRL SPTLC2 CTSZ TACC2 PDK3 ALPG EZR CCT3 ATP1B2 SCD KRT3 PARP12 NT5C2 SLC1A4 IQCK NHERF1 CALCOCO1 ZNF510 ST14 PPME1 MT1H RUNDC3A
SQOR GORASP1 LRBA CA8 PNMA2 SH3BP5 ATP6V1B2 AFF1 TMBIM6 PHF20L1 DGKD DEPP1 ANKZF1 MFSD12 MTM1 NOLC1 SPINK1 HACD2 PTPN1 PLOD3 BIN3 SULT1A1 SAMD14 PIP4K2C USP4
NSFL1C CPD RUFY2 WIF1 CPEB1 ARHGAP17 SPAG9 ANXA11 NANS ATF3 BCR ZC3HAV1 COPG1 CIITA RAB5B SEPTIN6 CDH1 APEH TNS1 ACVR1B BACH2 HSP90AA1 ASAH1 PHKG2 CYB5R1
TSC22D3 GLUL TMEM135 SPACA9 HSPH1 UBAP2 MPZL1 SGPL1 WDR19 CNPPD1 KDSR DYNC1H1 CDS1 ACACA PITRM1 IQGAP2 REPS1 MKNK2 SYNGR2 PTPRN2 CD209 REEP4 RGS16 ZER1 MX2
SERPINA1 RPS6KA3 S100B ITM2A EGF NKRF MARCHF2 RNMT DLX2 FGF1 PLCH1 NUDC MAOA FAR2 CRAT TRAF3IP2 SEMA6D FGD6 CLN3 ARHGEF18 TSPAN7 THRA GIGYF2 MT1X ATP6V1C1
ZFC3H1 CPE HLA-DQA1 CDK5R2 POLR2J UBA1 NRXN1 SPINT2 KIF1B AMOT DNAJC6 FAM174B CALCOCO2 KMT2A MTFR1 HRK DCUN1D2 TST ITM2C ZFHX2 MAP1LC3B

Decreased expression (387):
TES, MEST, HMGXB4, CFHR4, ATRNL1, CCL16, PRL, SPDL1, ATXN10, ZNF391, TRMT13, RRP15, SERBP1, DUSP21, IL12B, MED20, TNIP3, FRS3, ZNF141, SEC14L3, MAGEC3, NR1I3, CFHR5, SMYD3, TMA16,
TLX3, MRPS18C, GAS2, FETUB, LRIT1, SOX14, LPAL2, PRR16, NUDT15, ZGPAT, WDHD1, MAN1A2, GRIK3, TAF1B, CCAR2, AFDN-DT, MSH4, AICDA, ZNF146, PAX4, ZNF442, TRPC4, ICE2, RABIF, ZNF140,
CHRNA4, PPP1R2C, LPA, POU3F3, POU4F3, PRR15L, GYS2, ATXN3L, MTERF3, SPOCK3, ATP8A2, APOBEC3A, ZNF668, ZSCAN31, SCRT1, TBCCD1, UQCRFS1, PON1, CYP3A43, TRIM3, DHODH, NVL, AKR1D1, SLCO1B3, IFNAR1,
ZNF780B, CCNE1, HPR, MSL1, DNAJC24, DTWD1, ATP11B, ZNF280D, CTAGE11P, PTPRJ, MBL2, SLC38A4, DDX47, CYP7A1, BFSP2, CAAP1, GADD45A, SARS2, RAB23, PIK3R2, UCP1, LMNB1, CYP4F11, FAM13C, SLCO1B1,
DLEU1, GBP1, SLC10A1, CPN2, APOF, OTC, LECT2, NEUROG2, TAF1A, F12, RBMY2FP, FUT1, TSPAN2, SLC8A1, BMP8B, LILRP2, FST, CDH9, MSX2, NOL11, CHRM3, PPP1R37, SPP2, WDR3, UTP25,
MUS81, HTR3B, TYMS, ZBTB32, TSSK2, PAX1, ZFP69B, PANK4, FOXL1, BASP1, CHKB, CALML3, GABRB2, POU1F1, PDE6H, HERC2P3, TBX5, NR1H2, LRRC3, CEP63, PCDHB11, MTPAP, SERPINB2, TFAP2A, CLSPN,
COL4A2, F9, SULT2A1, GNG13, CDH7, ARFRP1, MAGEA8, COA7, BTG4, CCL25, ADAM2, PAFAH1B1, OR2J2, ZNF614, COX10, DHX15, LBX1, CETN3, C8A, EFNA2, ZSCAN12, CDH18, ERN1, F13B, HOXA10,
MIA2, CFAP68, ALX4, BYSL, HMGN4, ZNF202, OBI1, MOS, IGFBP3, IL17A, RRM2, IFNA8, CRYBA1, ZNF214, ASCL2, ACTR3, AQP9, AP4E1, SAGE1, GCM2, KCNMA1, ZNF35, PIGB, GABRR2, WIZ,
MPDZ, TP73, MRPS10, HAO1, ZNF674, FOXB1, PDE6C, POLR3B, DEK, SSX7, IL12RB2, TEX12, SPO11, C1orf174, PEX5L, PMS2P4, SLAMF7, EFNA5, ABCB11, PCDHGA1, PCDHGC3, TNP2, OTOR, GRIN1, FCN2,
NEUROD4, CYP4F3, PF4V1, ADSL, MAGOHB, CYP3A7, MRPL41, VENTXP1, ZNF33B, OMP, ASCC3, CDC42EP1, HIC1, USP27X, NABP1, GNRHR, SLC4A10, NOX3, HTR1D, AGBL3, CNTRL, SAYSD1, TEX28, HOXB8, POU6F2,
CD1D, EXO5, KRT13, STAMBPL1, GSC2, NETO2, ADGB, PSORS1C1, COL8A1, KCTD15, FERRY3, TRAPPC13, SLC7A4, CDH8, UBA2, TMEM177, YARS2, GZMM, MED22, SOX21, CYP39A1, QTMAN, MORF4L1, OR1A1, ZNHIT2,
AGGF1, ADGRE1, BMP15, CDYL, KCNH1, SYMPK, CCDC134, ANGPTL3, SLC2A2, PTH, TRPC3, LINC00939, TTC31, FBXO28, DACH1, LRRC75B, GRM8, RNF32, JPH2, ONECUT2, ESRRB, ST3GAL4, GLRA3, BAAT, ABO,
CTNNA3, PCDHGA3, UMPS, FOXD3, PREX2, LATS1, GIN1, HAS2, SRY, NCBP3, SH3TC2, ANGEL2, GCKR, WARS2, CCL23, RBFOX2, PKD2L2, ACTL6A, B3GALT1, HCFC2, CBLC, CDX4, NPRL3, WNT3, CCDC91,
THPO, CD58, CLCA3P, MTRF1L, HRH4, MEIS2, UPB1, CMPK1, FPR2, FAM149B1, ZP2, PPCDC, ZNF184, S100A12, HCN2, PDSS2, SCNN1G, EHBP1L1, KIAA1614, HSD17B1, CLPX, SRSF3, ADGRV1, EPHB3, GCNT4,
ACP3, AMACR, APCS, TFR2, NDST1, AFM, RAD51, NPFFR1, ALKBH4, GLP2R, DCUN1D4, ADRB1, RNASEH2B, MRPS27, PCDHB6, BMAL2, ZNF549, DEGS1, C8B, KRT12, FOXA2, NBN, DLK2, IRGC, GML,
AKR1C4, SLITRK3, ZCCHC10, WDR82, MBD3, NID1, C8G, SLC34A1, C12orf43, MRPL2, FGF7, MTMR8

Set: BRD-K47415214
